Screen: Increased drug resistance in OCI-AML-2, TAK-243 30 nM
Species: Homo sapiens
Database: BioGRID ORCS
Description: KO of the hit genes confers improved growth in the presence of TAK-243
Cells: OCI-AML-2 (Acute Myeloid Leukemia Cell Line)
Setup: Drug Exposure, 32 Days, TAK-243 30 nM
Phenotype: response to chemicals
Library: TKO (Toronto Knockout) v1 (CRISPRn, knockout, Cas9)
Format: Pool, positive selection
Genes scored: 17237
Analysis: MaGeCK
Hit criterion: Score.3 (FDR) < 0.2
Study: Barghout SH (2021), PMID 33476303

Hits (11):
- BEND3 (BEN domain containing 3): MaGeCK Score 1.03e-19
- KMT5B (lysine methyltransferase 5B): MaGeCK Score 4.47e-12
- DAZAP1 (DAZ associated protein 1): MaGeCK Score 1.23e-10
- CDK2 (cyclin dependent kinase 2): MaGeCK Score 2.13e-09
- TIAL1 (TIA1 cytotoxic granule associated RNA binding protein like 1): MaGeCK Score 3.58e-07
- ACSL4 (acyl-CoA synthetase long chain family member 4): MaGeCK Score 1.18e-06
- OPRK1 (opioid receptor kappa 1): MaGeCK Score 9.33e-06
- RRAGA (Ras related GTP binding A): MaGeCK Score 2.27e-05
- FLCN (folliculin): MaGeCK Score 2.79e-05
- EIF4G1 (eukaryotic translation initiation factor 4 gamma 1): MaGeCK Score 3.98e-05
- SAFB2 (scaffold attachment factor B2): MaGeCK Score 5.01e-05
